Set: GSE89018_1_v_8_cry2_mouse
Species: Mus musculus (genes given as human orthologs)
Database: Harmonizome dataset RummaGEO Gene Perturbation Signatures
Description: r143 wildtype mouse embryonic fibroblast hours dexamethasone 20 vs r143 cry2 knockout mouse embryonic fibroblast hours dexamethasone 12 (RummaGEO, )
Study: GSE89018
Link: https://rummageo.com/term-search?q=GSE89018
Set type: gene perturbation
Association: gene-gene perturbation associations by differential expression of genes across RNA-seq samples from NCBI GEO
Measurement: gene expression by RNA-seq

Increased expression (1102):
RFWD3, NDC80, PTPRE, DCLK1, HHIP, NME4, DROSHA, MYO18B, CYP51A1, DONSON, HEATR3, ATIC, INIP, GTPBP4, DCHS1, CKB, SUPT16H, NOP2, CBX2, FOXC2, HASPIN, DNAJB1, DHX38, SLCO4A1, CTNND2,
ZGRF1, UNG, ZNF146, MYOZ2, COL4A3, CEP128, SLC20A1, GEN1, H3C1, EPHB2, EFTUD2, PAX8, CLNS1A, KIF20A, POLA1, GINS2, ASB5, PLK2, FBLN1, IKZF2, CDS1, RAB39B, SRSF10, TSPAN12, HELLS,
ARNT2, PRKD3, KNSTRN, DHFR, NSG1, NPPB, NUDCD2, CARD10, GPR173, PARVB, AKR1B1, PCP4L1, SUSD1, OSBPL6, RIN3, KNTC1, SLC12A7, MYG1, ANTXR1, ARID2, EXT1, TAF2, KAT2A, TK1, DDX1,
HS6ST1, PDLIM3, EPS15L1, ZWILCH, ZIC2, PIF1, QTRT2, PPAT, TMEM201, OBI1, PCNA, ASH2L, FSAF1, PITRM1, FZD5, CX3CL1, CAVIN4, FST, DUSP14, SLC19A1, OPN4, SLC16A1, AP2M1, PRIM1, PRKCI,
THBD, LSM2, ADGRL1, CMKLR2, GSPT1, PDCD11, TEAD2, SMPD4, SOX11, PTGIS, TRIM28, TIMELESS, RIMS1, CCNJL, PTBP1, NT5DC2, MYO1B, KCTD12, STC2, TDG, SHROOM4, BOP1, ASF1B, BZW2, MELK,
ATAD2, GMPS, HEATR1, GAS2L3, EWSR1, THSD4, CCDC86, KIAA1755, SEMA3C, EXOSC2, SHCBP1, TUBB, EYA1, EML4, DDIAS, AGRN, FBN2, MAK16, RNF168, ZC3H7B, SKA3, MEAK7, LRRC39, PATZ1, HUNK,
CDC6, RIMS2, TMOD2, NAA50, COTL1, SATB1, FRMD6, TCAF1, FAM91A1, CRABP2, NOP56, CDC45, STOML2, ZDHHC18, ROBO2, RTEL1, PUM3, SEMA3E, ZBTB8B, ITGA6, DHX15, POLR1A, PPA1, STK35, RRP1B,
VIT, DIAPH3, NUP54, PPAN, LRRC8D, STXBP6, PID1, FKBP4, SGO2, DDX18, NSUN2, ADORA1, TFDP1, NOTCH1, ZDHHC15, GJD3, CDH2, CASP2, BUB1B, DCK, GPR39, AK2, PHF6, SPC25, RFC1,
ALDH1A3, LIPG, METRNL, DDX11, NSL1, RYR3, BMP4, TTC6, OSBPL3, CDC25A, TPM1, SF3B4, ANLN, BCR, MCMBP, NUP62, RCC2, ITGB3, BIRC5, FAM149A, MRPL18, ACKR3, PTMA, CRMP1, TRIM59,
SOX12, DDI1, KIF2C, KIAA1671, EFNB2, GINS1, HAS2, YEATS2, USP1, CNOT3, PDGFB, SNAI2, NPM1, ZC3H8, CTC1, NTN4, PTBP2, DDX39A, EDA2R, GEMIN6, TCF3, BHLHE40, TRIP13, LHX9, MAP3K9,
BAIAP2L1, MPPED2, NOC4L, CMIP, C1QBP, BCL7A, SHANK3, DUSP1, ETF1, ADGRA2, DIS3, UTP15, GOLM2, CD93, NONO, RFC3, ZBTB14, NHP2, NFX1, AURKB, THOP1, CPSF1, CRLF1, DCTD, PPHLN1,
CTHRC1, HAUS6, ELOVL6, FGF7, PIDD1, XKR5, CIPC, CSRNP2, ERLIN2, ZNF367, PASK, ENPP1, E2F3, ABHD17C, XRCC5, JAG1, CLCN5, CNOT9, CDCA2, PKP1, INHBB, DYNC1I1, TMPO, PALB2, COL6A1,
GRB10, NT5E, ROBO1, CHAF1B, POM121C, ACTG2, ENC1, RBM38, HMMR, KIF23, SEC16B, DPH5, GAR1, PTPRS, LSG1, CUL7, TNFRSF21, CCNB2, TEF, CCDC18, KLHL2, GSTCD, H1-5, DNAJA2, SENP1,
OTUD4, TMEM209, DOK5, CHEK1, FZD6, GRHL3, ZNF7, NEK2, NAF1, RRP8, NUDC, TRA2B, EGFR, DCAF13, RAD54L, CDK1, CSF3, ANKS1B, SLBP, PKHD1, L3MBTL3, PLAUR, NMRAL1, KPNB1, MIEF1,
INTS7, CACNA1C, DDX39B, TNIK, COL4A6, UBE2I, RGMA, MYBL1, ELAC2, NFKB2, FUS, PERP, NETO2, CELF1, MCM10, RBM14, MCM6, SSX2IP, HNRNPD, TFRC, PIMREG, RBM3, MTA2, DCTPP1, SEPTIN6,
KIAA0930, ERI1, MRTO4, TSPAN18, PREPL, PRICKLE1, RIF1, SMARCD1, EGR1, DUSP10, SNX5, POLD1, NOG, CCND2, PSME3, PALD1, CAD, OGN, SBK1, GEMIN5, TMEM131L, CENPN, RETREG1, RRM1, RRM2,
STMN1, EZR, CAVIN2, GMNN, PSCA, FHOD3, H3C13, SMC4, HMGN1, PTK7, FOXJ1, MMS22L, POLQ, TBC1D16, TICRR, HSPA1A, GAS1, TFPI, WDR77, EPB41, ZMYND19, GRK3, SLC12A2, SLF2, SLC22A23,
SLC43A3, EFNA5, SLC23A2, SSRP1, ST6GALNAC2, WDR46, CIT, GNL3, EHD4, CLMN, CCT6A, FGFR1, GGTA1, GART, NIPSNAP1, RBP1, ATM, WDR3, IL33R, RIPK4, DGLUCY, SORT1, SVEP1, EFCAB3, DDAH1,
POP1, SLC25A13, SLC43A1, GPRC5B, KCNK10, FADS1, MTA1, H6PD, AFF3, ANKRD50, KTI12, CENPU, CHAMP1, PLA2G6, CLUH, CCNA2, PDZD4, MCM3, FADS2, BCL9, CASP7, PRDM16, PARN, CXADR, ALMS1,
ZNF518B, CDCA8, DUSP5, TNNI1, SKP2, SUV39H2, PINX1, GBX2, SF3B3, CHTF18, PARP1, TMA16, CDT1, MYOCD, RPA2, CPN1, TRO, CHST2, FEN1, MYBL2, ILF2, WNT5B, EZH2, HAT1, NEDD4L,
MPP2, NOC3L, MEOX1, G3BP2, SRSF1, NCAPH2, FGFR3, FOXA2, VSIG2, NUP155, RIOK2, CTDP1, CSTF2, CENPI, NACC1, RFC4, ADSL, ANK3, BRINP1, POLE, PPID, FANCI, MDN1, MAD2L1, CHLSN,
PDSS1, RANGAP1, CUL4B, BLM, PUS7L, ATAD5, CNTFR, AUNIP, SERPINE2, JOSD1, RSL1D1, RELL1, ILF3, SIRPA, SLC39A8, AQR, TOP2A, PSIP1, PLAT, CDK4, RPS6KA1, NCBP1, RNASEH2A, TMEM132E, PTPRD,
B3GNT5, CENPK, AK5, KIF11, CCT7, CBX1, CMKLR1, RBBP8, PRR5, KMT5A, PLK1, CDH17, TNFAIP8, SMC2, PRPS1, SINHCAF, LRRC40, AIF1L, PDE10A, PELP1, SF3A3, ZIC5, FIGNL1, RBL1, ADAMTS9,
CCNB1, EBNA1BP2, ST6GAL1, VPS72, KARS1, LMTK3, DENND5B, MSANTD2, NOLC1, GCHFR, TPX2, ADAMTS5, SMYD5, TTYH3, TNFRSF10B, MYCN, FZD3, LLGL1, TBC1D9, ZFHX2, FANCB, CDC7, FOXM1, S1PR1, CPSF6,
NUP107, PFAS, ASPNAT, RASL12, CLSPN, IRS1, H1-4, CKAP2, LMNB1, UMPS, XTBD1, DGAT2L6, RAD23B, HNF1B, TRIB1, AP1AR, TMEM132A, TENM3, KLHL23, CCNE2, TYMS, TTF2, UGCG, SNAP91, ARRDC3,
CDCA7, RNF43, SLC38A1, BEND3, NMT2, MFAP2, UHRF1, E2F7, PHLDB1, ESPL1, NPNT, ARHGAP29, GINS3, VANGL2, HJURP, BNC2, CCT5, CDH11, KDM1A, PCSK9, PKP2, CEP55, NRGN, EIF4A3, TNMD,
KRT20, GTSE1, SDAD1, MEX3B, ELAVL1, NAT10, PRIMPOL, PDPN, MAP3K14, GJB2, SPAG5, BRIP1, ARMC10, MCM7, ETV4, PTCHD4, LRRC59, SORCS2, CCT8, CPNE1, PITX2, NDC1, SRSF2, CNKSR3, PRMT5,
SCRIB, KIF18B, CAMK2A, PSAT1, EIF3B, NSMCE2, IER3, NFYA, MME, TCF19, HSPB2, TIGAR, DAB2, PPP1R8, NUP50, UBTF, LARP7, LAD1, GDNF, PRC1, ELFN1, AHCY, EPHB4, PURB, NASP,
RAD51, DDX25, U2AF2, CENPM, LGALS9, GPER1, DNAJC9, NOC2L, CBX5, CCNE1, MAGOHB, HSPD1, SLC44A4, PALS2, RASSF5, ABCA9, KNL1, SLC39A10, STIL, RECQL4, CEP131, EREG, SMS, TAGLN2, H2AC19,
CEP76, SMAD1, RMP64, LIG1, DCLK3, EXO1, CDH3, PSRC1, ERCC6L, IGF2BP1, ST8SIA2, CAMK4, SSR2, TMEM267, NCAPG, CIP2A, S1PR3, IGSF9B, DLC1, ITGA3, MIS18BP1, GPC3, TMEM200A, MCM5, SYT11,
TIPIN, SMTN, BORA, CELSR2, FASN, IQGAP3, SNTG1, ARC, LMOD3, NT5C2, NUP133, NUP160, IMPDH2, UTP20, PLAGL2, LRRC8B, DEK, CSNK1E, H1-1, BST1, PRMT7, MBOAT2, NIPAL4, RAD18, SOBP,
DKK3, ADAM19, TACC3, NUP205, NCAPD3, POLE2, ZIC1, RASA3, CALHM5, C2CD3, NUP93, SLC25A32, MRPS6, RDH10, ETV6, CEBPZ, CRYAB, PRR11, HAUS3, MAPK6, CKAP2L, SLC38A4, CACNA1G, CRACDL, CSE1L,
KAZN, RUVBL1, LHFPL2, DNA2, SH3BGRL2, NAA10, KIF22, JPT2, PUS7, CDC20, HYLS1, RRS1, POLR1B, TNFAIP6, PPIL1, U2AF1, C4orf54, SLC4A4, NTN1, AAAS, FAM131B, NSD2, DENR, DNMT1, ME2,
METTL8, IBTK, BRD3, METTL17, KRT19, CLU, STMN2, KIF15, ZDHHC20, BRCA1, SMARCA5, IGFBP4, GRAMD4, HPF1, RPUSD2, CCNF, SUV39H1, CYLD, NUSAP1, C5orf22, TOPBP1, POLA2, AEN, MMD, FAM185A,
CEMIP, TOMM70, IDH2, ZNF22, CPOX, ACP6, FUBP1, DAPK1, WDR76, PDS5B, MSH2, SLC35E1, NFIB, UCK2, ABL1, XPO5, UTP4, ARLN, MYC, RIPOR2, F2RL1, GLRX, AHR, DKC1, POLD2,
TP53, PPIP5K2, SLTM, MASTL, SMIM3, RPUSD1, ACACA, PLPP3, EEF1D, MATCAP1, TGIF2, RNF130, KHDRBS1, LSM3, PIK3R3, ECT2, HMGB3, NCAPH, PTPN13, OIP5, RAD51AP1, SDC1, RRN3, ZNF687, METTL14,
KLF5, FAM171A1, TUBGCP6, MTHFD1, GYPC, GAP43, SNRPD1, ORC2, PDE3B, CCDC134, IGSF1, TAF1D, SHMT1, WDR55, L3MBTL2, SNRNP40, HNRNPF, GPAT4, PA2G4, LYAR, SRPK1, HEY2, RRP12, COL7A1, PDIK1L,
MAP3K20, NFIL3, BARD1, TSPAN9, RFC2, SMARCC1, MYBBP1A, CD44, ZC3HAV1L, URB2, TADA2A, EPB41L4A, LRP2, FLT1, PTK2, TTC9, BAALC, CDV3, MSH6, TMEFF1, MORC2, FAM111A, TP53I11, UGDH, PLPBP,
G3BP1, IGFBP2, MEST, PFKFB3, MCM2, PTER, TTK, ODC1, SCUBE3, MTAP, SIAE, NLRC3, NEXMIF, NCAPD2, SLC20A2, BCL3, FMR1, NOL9, SIRAL2, LARP4, RUVBL2, TNFAIP3, NUP188, EIF3L, NCAPG2,
SOX6, EIF3D, CPAP, NUDCD1, FASTKD4, ZNF618, TASP1, URB1, ZBTB10, WDHD1, CTDSPL2, SET, WDR43, CACNA1H, DNER, CDK2, CTPS1, SLC1A5, TARDBP, USP10, HMGN2, LDLRAD3, PTPRZ1, APOBEC3H, PHYHIP,
UBASH3B, RPA1, ANKH, HNRNPAB, ROR2, MTBP, SARDH, XRN2, P2RX7, WNT16, RAD50, UCHL5, GFOD1, PPRC1, PDGFD, IL1RAP, NKAIN1, ANGPT2, FAM107B, CCL17, DIP2B, AATF, POPDC1, USP37, RCL1,
KBTBD8, KIF4A, SEMA7A, ADSS2, ANKRD1, SLC11A2, MEX3A, BDKRB2, MPG, IFRD2, SLC14A1, IL34, DRAM1, AURKA, GLIS3, RICTOR, REEP1, DUSP9, SPATS2, RACGAP1, PKN3, PCLAF, PIK3C2B, GFRA1, MEIS2,
USP54, KDM2B, UGT8, C21orf91, RNF157, FOXA1, INTS10, MARCKSL1, RGS17, PDP2, LMO1, COL4A4, GJA1, ORC6, SH3BGR, NOP58, FHDC1, XPO1, AMOT, AMER2, C6orf132, DTL, MAPDA, PDLIM4, EPAS1,
WDR5, FBXO5, MCM4, LYSMD2, TSR1, ZBED4, KIF14, RAD21, TCP1, BUB1, LRRC17, ZSCAN22, MRPL13, SHROOM2, HBEGF, BRCA2, CSTF3, SOCS3, GRWD1, NOL6, DTX4, FLRT3, GPRC5A, BDH1, CORO1C,
GTF2IRD1, PLK4

Decreased expression (1214):
TMEM151A, FZD2, SHC1, PLXNA3, ANAPC2, SUMF1, THY1, SLC9A6, BNIP3L, CALU, FTH1, MAP3K6, COL5A2, TBC1D8B, PWWP3B, PRRG2, SOST, PLCL1, TCP11L1, ASPN, P4HA1, INKA1, MCU, CTDSP2, SYNPO2L,
CCDC42, MPP7, RBMS2, TMEM170B, TNS1, LUZP1, COXFA4L2, CTPS2, FPGT, P2RY6, TMEM167B, CDK5R1, FLOT2, IFNGR2, MROH1, OSMR, ELAC1, ATP6V0C, FAM3A, SLC2A10, PCGF5, STEAP2, OSBPL5, SMIM1, ZBTB4,
KCNAB1, HES6, ADAMTS12, SAR1A, COL8A1, RHBDD1, ARL5A, CORO1B, SASH1, TMEM181, DYSF, TSPAN2, TBL1XR1, ABLIM3, EFEMP1, TTC39B, ANKRD44, VCAM1, SUSD6, GIPC2, MAF, HM13, CCDC80, ENPP5, AHDC1,
STAT6, NNMT, DES, ADRA1B, RFLNB, WASHC4, MOB3A, GREM1, DSEL, HR, BAD, PRMT2IP, RAB3GAP1, LGR4, NET1, RSPO2, PCOLCE, MECOM, SNAPC5, ZFAND2A, ICA1L, PNPLA8, KIF13B, TOX4, BMP8B,
AP1S2, EPS8, WBP1L, CNST, C1QTNF7, PCSK6, E2F6, CYP26B1, TSPYL1, STYX, PIK3IP1, TNNI3K, F11R, EPN2, MBNL1, IL1R1, GNG8, RNF11, TMEM33, C1orf54, DOCK9, CDK14, EEF2, ZBTB7A, CAMKK1,
PACSIN3, SNX1, POR, ESD, GAA, SOCS5, DNPEP, ARHGAP23, AGPAT3, MAOB, AOC3, PEAR1, ULBP1, CFLAR, LAMP1, SPRED1, LMF1, B4GALT1, XPOT, KLF15, ATP10A, PHACTR2, TECPR1, PTGFRN, CHP1,
PPP1R3A, MMP19, CORO6, NBR1, VIM, AQP1, RFTN1, SH3GL1, PKD1, FOXL1, GALK2, VWA8, BMPER, MAPKAPK3, SLC6A8, NRP2, LRP10, ZBTB7B, LDAF1, FAM20B, DSE, SUSD5, GTPBP2, VPS53, HOXC5,
RILPL1, MN1, PLOD1, OSTM1, SNRK, SGCD, AFF4, NACC2, RAB22A, CEMIP2, PHLDB3, ZFAND2B, CLN5, TCN2, ADAMTS10, DDIT3, ATL1, CERS4, IKBKG, CD63, CTXND1, COPS9, EVA1B, NEK7, ANXA5,
RABGAP1L, LRIG1, FSTL3, NOTCH3, RAB3IP, DHRS3, VTI1B, SPINT2, MSI2, TPP1, SYTL5, ATP1A1, MTMR6, PFKL, ATP1B1, CD248, TOB1, NAB2, ITGAV, RXYLT1, TIMM17A, PPME1, ESYT1, MARK4, GABARAPL1,
IRF2BP2, HDAC6, TRAFD1, CHST3, LAYN, CLTB, TDRD7, RPS6KA2, MTMR3, SIL1, LIMS2, ACOT13, RHOBTB1, STAT3, WLS, FAM13C, VCPIP1, DCTN2, FLII, SLC7A3, CDKL2, GRIN3A, SETD7, PTPRF, SERTAD4,
MOGAT2, PSAP, FIBIN, ENTPD5, AK1, FURIN, ATF5, ZEB2, BGN, SERINC2, CAP1, CHMP3, CD9, TOR1AIP2, CDKN2B, ISLR, STRADB, LGALS3BP, PLEKHA1, NIBAN2, NIBAN1, TRIM24, RGS5, ALDH6A1, HID1,
MAP2, BLCAP, ALDH1L2, ASAP3, BSG, LIX1L, CXCL12, GALNT1, ANGPT4, RAPGEF3, ENDOD1, RARRES1, MEF2D, ADCY2, UBE2H, SFXN3, RNF128, EZH1, CLDN3, RHOA, PBXIP1, BAIAP2, CNRIP1, ATP2C1, DUSP3,
CLEC14A, RASA4, ARL1, PCDH1, CASQ2, TPRG1L, PPM1L, EFNB1, NHS, ADCY1, MYORG, RARG, PRKCSH, ROR1, MAP1LC3B, HIF3A, SPARC, CPED1, PPP1R12B, PRUNE2, ERLN, CPTP, MTUS1, FZD7, FAM117B,
FGF10, CIB1, TRIM41, CHPF2, RUSC1, MYO1D, AP3D1, TMEM254, ZDHHC2, SYNPO, FADS3, PLD3, ACADM, TMTC3, ZER1, FNDC3B, TBX20, ANK2, ECE1, NUCB2, LDLRAD4, AP2A2, CYSTM1, RASGRP1, NFATC4,
TRIM35, EML2, VEZF1, UCKL1, SNX9, MARK1, LTBP3, TGM2, FBLN5, SMPD1, IGFBP7, SHF, NRBF2, TRAPPC8, R3HDM4, DAG1, SLC48A1, ELK1, HOXC6, MMP17, PTH1R, DYNC1LI2, STK11, PSPC1, PNRC1,
MCAM, BNIP3, ATP9B, NDEL1, LAMP2, AKTIP, RBMS3, FKBP9, MMP11, NKIRAS2, FOXF1, GAS2L1, PLOD3, MTFR1L, TMEM119, KCNF1, TWIST2, RAB27B, LOXL1, SYAP1, FKBP5, MDFIC, CACNB3, DNAJC10, SPEG,
AP3S1, TBC1D9B, SLC18B1, NR2F2, CREB3L1, SLITRK5, FAM114A1, WWP2, ZBTB47, HEXA, OSTF1, TNFRSF1B, ANGPTL1, HIPK1, BIN3, CPT1C, NUTF2, RRAS, RIPK1, SCPEP1, SMIM13, RTL1, SQSTM1, SLC1A4, MICU1,
BCL2L1, ATOSB, WIPI1, UHMK1, ENO3, C5orf15, HOXA7, CTSA, TLE6, PHTF1, PAX1, SYTL2, PLA2R1, SLC38A10, BTG1, EMP2, DCTN1, P4HA3, KIF1C, TEX264, PTPRB, FBXO28, ATP6V0B, GDI1, SMPD3,
CPEB2, GPC4, LAMC1, HACD4, EPHX2, FAM219A, EPS8L2, STAT2, SPSB1, MYLK, PI15, CDADC1, PIK3CD, NAP1L2, FBXL20, ATF6, ADSS1, MAML3, ERO1A, CDC42EP4, ARHGEF10, SLC7A7, DNAJB14, ACTA1, SLC6A6,
PDE2A, NEDD9, BEX3, CRIP1, AKAP6, PEX19, BSDC1, LASP1, NCSTN, TBC1D2B, FGF2, MRGPRF, TRIM71, ARHGAP10, NFIA, CERS2, DEGS1, SELP, GBA1, SNAP23, FRS2, LGALS8, PRKAB2, ADRA1D, TOM1L1,
ALDOA, FBXO40, NBEAL1, DCAF11, P3H3, CAMK1, ENTREP3, EHD2, CCPG1, SEPTIN9, MAPK13, STK38L, NUDT4, ITGB1, BCAP29, FUCA2, WNT10B, CCDC88C, RTL3, ADAMTS2, GAB2, ARL2, MYO1C, TGFB2, RHEB,
CDKN1C, NDN, HECTD3, SLC44A2, INSIG2, ANXA11, FER, RET, THRA, MIEN1, RAB4B, MGST3, CCN2, MON2, SGCB, FOXC1, CTSL, CCN4, GLT8D1, CCN5, CUEDC1, PDGFRB, HOXA5, TNFRSF11A, CREB3L2,
KDSR, EPS15, NKAIN4, CYP4V2, MEIS1, MAP3K5, RAB28, SULF1, TOR1AIP1, RNF141, PLBD2, ZFYVE27, NEO1, CAPNS1, TCEAL9, SEL1L, EID1, BCAM, SNX14, NXPH4, TOR3A, PPP1R14A, ORAI2, PAPPA, TOM1L2,
NRP1, RBPMS2, NDRG4, BID, STIM1, CHMP4C, B3GALNT1, GALNT2, ZBTB16, PIGK, PDZD7, RFTN2, RNASE4, TMEM127, DACT3, ATG9A, SPON2, AP1G1, SLC41A2, HSD17B11, ODR4, FBLIM1, PMP22, LIPA, SAMD4A,
PAK1, ARHGEF37, DECR2, MXRA8, EPHB3, BMP8A, RARA, PDGFRA, ARHGEF7, DNAJC3, CLPTM1, TMEM88, ASAH1, KANK2, LGALSL, ALCAM, PLXNA1, TP53INP2, AOX1, NGF, TTC12, NRIP3, PAPSS2, MATCAP2, CADM4,
MCFD2, CREBRF, EHD3, MTF1, IVD, ATG4A, KCNJ15, GNAQ, EBF4, NEK6, HTATIP2, PAQR8, LNPEP, VPS41, FES, ASAH2, SAMD8, ATL3, RAMP1, ZCCHC24, ACADSB, ZC2HC1A, HDX, KIF5C, GALT,
PGM5, ABCA5, ITM2B, EDEM3, MVP, MTHFR, PITPNM2, C1orf198, PCYOX1, TTYH2, TSPAN5, SORBS3, PON3, MYO1E, EML1, CDC50A, UBE2G2, GSN, NHLRC3, PMAIP1, CSF1, AVPR1A, ARL8A, HK1, ATOH8,
CD81, STK40, GREM2, CAMK2D, TPM2, PLPP7, FHOD1, ITPRID2, LPAR1, ADIPOR1, PXYLP1, GHITM, HOXC8, PIP5K1C, PDK1, KIF26B, STX7, SLC45A3, NR1H2, AOPEP, CCNG1, TRIB3, CTBS, DCN, TMTC1,
CDO1, THBS2, TXNDC16, KLF9, LIMD1, KLC4, P2RX4, RNF41, SYNC, ATG12, PINK1, ZNRF2, DIP2A, PPP1CB, CREB3, KLF7, PLCXD2, WWP1, CD151, TMEM37, WDR81, ZDHHC14, GPR176, KIF1A, MARVELD1,
OSBPL8, LOXL4, ZFAND3, SERPINF1, CALM1, C1QTNF3, PIK3C2A, RAB3IL1, AXL, MAOA, SLC35F5, NPC2, GATA3, LRP1, SVIL, ACAN, CTSH, NUAK1, EMP1, NID1, ZNF182, KIFAP3, AMPD3, EPHX1, PARP3,
FAM32A, COL6A3, NEK9, TSPAN17, DAP, EXTL3, ITGA9, RAPSN, LRCH1, KLHL24, SLC6A9, VASN, SNX13, FBXL3, TNS2, RXFP3, COL4A1, PDLIM1, KLHL28, RHOJ, ARMCX1, ABLIM1, KANK4, SUPT20H, FAABTP,
SNX18, PDGFC, PLAC9, PKIA, PDLIM2, MINDY3, GSTO1, ARFGEF2, FOXO3, SERPINH1, VPS8, APBB2, PTPRN, FHIP1A, MICAL1, IDS, MEGF10, PIGS, BPHL, CCL2, ITGA11, NFE2L1, PELI2, CTH, S100A13,
TMEM252, LYNX1, LTO1, ZHX3, DOCK6, SNED1, OLFML2B, TESK2, ST3GAL5, NOX4, ISYNA1, MATN2, C18orf32, SNRPN, GUCY1A2, TCIM, IL36R, TAPBP, DPY19L4, TM4SF1, GNG2, SCAMP4, ACBD5, TMEM168, NUPR1,
ADAMTSL4, CRIM1, YPEL2, CREG1, AKT3, PRDX5, CFH, SGK1, CPE, TRNP1, SEC31A, KLHL7, CEP170B, SH3BP4, SELENOM, EGLN3, FKBP14, MARCHF8, SERINC1, NAXE, RAB7A, PDZRN3, ROCK2, GATA2, SCAPER,
PWWP2B, ADCYAP1R1, TRIM16, CNN2, SYK, POFUT2, CRIP2, ABR, SERINC3, ZNF521, ATP6V1G1, JADE1, LRIG3, APBB1IP, NPR2, JAM2, RAB11B, CLBA1, POSTN, LOX, PLEKHB2, PCDH11X, SEC23A, IRX2, IDUA,
PLOD2, DNM2, YIPF3, KIF13A, IGFBP6, PLEKHG1, PRRX1, NRN1, GULP1, TMCC3, SYNPO2, HS6ST2, GNS, SLCO3A1, LOXL3, CCDC9B, FMOD, SLC30A7, SCAMP1, USP46, EPHA3, DNAAF9, SMIM14, UVRAG, CCND1,
HOXC9, LYST, STX2, HECA, COPA, ATP2A3, CPEB1, PRKAR1B, KIF21B, PBX1, MPP1, ITGBL1, IGIP, TCF7L2, KRT7, ADAM9, NKX3-2, TRAM2, DEF6, TPRA1, MINDY2, PAWR, PLIN4, MFN2, MXD4,
HIVEP2, UQCC2, HIPK3, JDP2, ADAMTS1, SGCE, NBL1, KCNA5, MIMS2, PDGFA, COL4A2, FZD1, ADCY5, SNAI1, RAB5B, TJP2, RPS27A, GTF2A1, SH3BGRL, MFAP5, NDNF, PDE3A, KLHL30, SLC2A13, HS2ST1,
SMAD3, SOX5, GINM1, MERTK, MIB2, DYNLT3, FAS, PEA15, TTLL7, PIP4P1, DEPTOR, PDK4, SLC26A1, LGALS3, ACOX1, CACNG7, NFE2L2, TRAK2, HOXC13, PCDHGC3, HS1BP3, FAM76A, CTNNB1, ITGA8, ITPRIP,
GARRE1, BAZ2A, C1QTNF1, NARF, POLR3D, ATP8B2, HSPB8, NPC1, TLE2, STYXL2, GPX3, KIFBP, OSBPL1A, SLC18A1, SRR, SLC66A3, ESRP2, PTMS, HSPB7, TUBB2A, YPEL3, CRAT, VLDLR, TPM4, PKM,
EBF1, RIPK3, ECM1, NYAP1, LVRN, ISCU, PDE6D, SEPTIN8, TSC22D4, COL12A1, SBNO2, COL3A1, STX5, TLN2, GLMP, CALM3, MAGED2, COL1A2, HOXC4, KLC2, EEF2K, SIDT2, DRAP1, MUSTN1, PCMTD1,
CALHM2, HOXB9, MAP7D2, SEMA3F, MOB4, SLC16A3, FRK, DMPK, SLC4A2, SHISA5, PIGC, COL10A1, CREBL2, SYDE1, ARHGEF25, ARID3A, ANXA4, ITGA1, RASSF3, TMBIM1, PRSS23, TAGLN, BEND6, RHOB, FABP4,
MFAP3L, ZSWIM6, RMND5A, MMP14, RHBDF1, PRKCD, PSMB5, CACUL1, SRXN1, CDHR1, IRAK2, UAP1L1, HOXD8, PRKACB, SESN3, CACNA2D1, TEX2, ITGA7, SIX4, TMEM38B, COL5A1, DOP1B, FAM171B, ESYT2, FLOT1,
CRYBG1, FAM234A, DCAF6, TIMP2, DDR2, ATP6V1A, MRC2, CLIC4, HMOX1, TMED3, PRXL2C, VAV2, GJA3, SERTAD3, ALS2CL, DUSP4, TSC22D3, TMEM106B, MLPH, FHL5, MXRA7, RIN2, UCHL1, LMBRD1, TRAPPC3,
OAF, KIF5B, PRELP, SCCPDH, SDF4, CDS2, VPS26A, TBX1, NOCT, EIF3J, PIP4K2B, ARSA, SMARCD3, PKD2, STK25, PTN, CRISPLD1, COL14A1, IMPACT, BMF, CA14, PLA2G15, XK, SCARB2, INPP5A,
KANK1, SPHK1, PFKP, MCUB, CAPN2, WDR26, LTBP1, ARMCX3, THBS1, SLC16A4, NDRG2, PDHA1, AKT2, GCNT2, LINGO1, G0S2, CRYBG3, PPM1E, COL1A1, SMOC1, DPEP1, TXNIP, PLCD1, NCOA4, P4HA2,
MARCHF2, PHACTR1, LXN, FMO3, CGREF1, SLMAP, FAM8A1, KLHL33, TXNRD2, BMP1, RAB31, CSPG4, C1orf50, IRS2, SLC12A6, SCRN1, CSRP2, MICU2, MAN2B2, HCFC2, PRKAR2A, GPNMB, BCL9L, MRGPRE, TPI1,
PREX2, CELF2, FOXS1, SNTA1, WDR13, SCAMP2, CYB5R1, ITM2C, FBLN2, TMEM263, RCSD1, CYB5R3, APLP1, ENG, STOML1, MMP23B, SUOX, ITGB5, ADAM17, HSPA12A, NOTCH4, TLE5, GALNT3, HIP1, ATP6V1E1,
CPT1A, CTTN, MAN2A1, ANG, SUSD2, CHMP4B, YPEL5, OS9, DNAJC14, RXRA, MSRB3, MASP1, DSTYK, PRR5L
